Organism: Homo sapiens
Source: Enrichr library LINCS L1000 Chem Pert
Set type: genes differentially expressed after treatment with a drug or compound
Resource: https://clue.io/

Up-regulated or higher (32):
- ANK2 (ankyrin 2)
- APOF (apolipoprotein F)
- BAG3 (BAG cochaperone 3)
- BTF3P11 (basic transcription factor 3 pseudogene 11)
- CAST (calpastatin)
- CCND2 (cyclin D2)
- COL4A3 (collagen type IV alpha 3 chain)
- CXCR5 (C-X-C motif chemokine receptor 5)
- CYP2E1 (cytochrome P450 family 2 subfamily E member 1)
- DICER1 (dicer 1, ribonuclease III)
- DPF2 (double PHD fingers 2)
- FLT1 (fms related receptor tyrosine kinase 1)
- HMBS (hydroxymethylbilane synthase)
- IMPG1 (interphotoreceptor matrix proteoglycan 1)
- ITGA10 (integrin subunit alpha 10)
- LDLRAP1 (low density lipoprotein receptor adaptor protein 1)
- MAP4K5 (mitogen-activated protein kinase kinase kinase kinase 5)
- MAPKBP1 (mitogen-activated protein kinase binding protein 1)
- MSX1 (msh homeobox 1)
- NCK1 (NCK adaptor protein 1)
- PLEKHA6 (pleckstrin homology domain containing A6)
- PPP1R9A (protein phosphatase 1 regulatory subunit 9A)
- PTMA (prothymosin alpha)
- RAB3GAP1 (RAB3 GTPase activating protein catalytic subunit 1)
- RNF167 (ring finger protein 167)
- SFN (stratifin)
- SIGLEC8 (sialic acid binding Ig like lectin 8)
- SPICE1 (spindle and centriole associated protein 1)
- TAFAZZIN (tafazzin, phospholipid-lysophospholipid transacylase)
- WSB1 (WD repeat and SOCS box containing 1)
- ZWILCH (zwilch kinetochore protein)
- ZWINT (ZW10 interacting kinetochore protein)

Down-regulated or lower (9):
CASP2, CFAP298, PRKACA, TSPAN4, SDHB, HLA-DRA, EVA1B, BCLAF1, CEP97

Gene set: CPC001 PC3 24H-genistin-10.0
